Organism: Homo sapiens
Source: ChEA3 benchmark signatures
Content: genes that go down after a single transcription factor is knocked out, knocked down or overexpressed (GEO study)

Genes (193):
TSHZ3, IZUMO2, SKA3, DDX60, SLC51A, CHST13, CHST8, PCDH18, IFIT2, PLAAT3, SCNN1A, IFIH1, ZNF589, NPY5R, NUP210, IFI44, MT1A, HERC5, MT1F, CCDC172, PTPRZ1, PARM1, SFRP2, SPRYD4, ACOX2,
FOXD3, GRM4, CYP2S1, MAP4K1, DPPA5, CLPSL2, TENT5B, MYCN, IDO1, MSC, KCND2, AHSP, BNC2, DPPA2, ZBTB3, SLC22A23, RPRML, USP9X, MKRN1, RASD2, CHST4, HELLS, GPR160, TRIM25, PHC1,
OLFML3, DECR1, SLC16A10, IFI6, H2AC6, PCED1B, RBPJ, PRDM14, CD83, JAZF1, HCLS1, MTA3, HMOX1, ZSCAN10, CCM2L, CLC, FAM124B, SYT6, GLDC, EPHA1, RND2, GDF3, PRICKLE1, UTF1, MX1,
SULF1, KPNA6, CKMT1B, ZSCAN2, NQO2, DNMT3B, CH25H, CYSRT1, THY1, KDR, GNA14, CNMD, SOX2, LRFN5, PLAAT4, PARD6A, NAP1L3, ARHGAP22, RASL11B, MPP1, RINL, HLA-DPB2, VSIG10L, DAZL, ERVMER34-1,
RND3, TFF3, MIAT, TMEM63A, NANOG, ZNF770, VSNL1, IQSEC2, TBC1D16, CA4, PDZD4, BRINP1, MT1X, CD320, H4C8, DOCK2, GOLT1A, CEACAM1, THBS2, GLIPR1L1, MYH2, DPPA4, EMG1, CXCL12, FRAT2,
USP44, MRAP2, ETV4, NASP, JADE1, TRIML2, ALG6, TRIM22, PLA2G3, TCL1B, FHDC1, ICAM3, TMEM125, CBR3, ANOS1, AASS, LRAT, KCNN2, HMGB3, CKMT1A, RMND5B, SELENOV, C2CD5, ZNF525, TYMSOS,
JARID2, LINC00997, CAPN11, POU5F1, NRROS, CCL5, IQGAP2, SCGB3A2, COBL, HLA-DOA, LINC01844, HSD11B2, IGSF5, BLCAP, HSD17B4, GLS2, PAK1, MRPL34, CD24, CAMKV, IFIT3, EAF2, L1TD1, SALL2, PRODH,
RFLNB, CCDC24, IFIT1, CYB5A, MCM5, TERF1, ZDHHC22, TMEM106C, DHX58, PIM2, GARIN5A, ISG15, SEMA3A, SORL1, SEMA4D, SEPHS1, ZNF696, STAMBPL1

Experiment: POU5F1 KD HUMAN GSE21135 CREEDSID GENE 1328 DOWN
